Ta ofcs occurrence presence contributing, PMC5065589 (Table3)
Homo sapiens, Enrichr library Table Mining of CRISPR Studies

Study: PMC5065589
Set type: hits from tables of published CRISPR screens

Genes (13):
BCOR FGFR1 IRF6 KISS1R KMT2D MSX1 NECTIN1 OFD1 SATB2 TBX1 TBX22 TP63 TWIST1
